# LJP006 MDAMB231 24H-GSK-2126458-1.11

Organism: Homo sapiens
Source: Enrichr library LINCS L1000 Chem Pert
Set type: genes differentially expressed after treatment with a drug or compound
Resource: https://clue.io/

Up-regulated or higher (74):
ABCA1, ABCC3, ABCG1, ACKR3, ACSL1, AGR2, AHNAK2, AKAP13, AKR1B10, AKR1C1, AKR1C2, ANGPTL2, ANXA1, ANXA4, APOD, ATP9A, BPIFA1, CPT1A, CXCL8, DEPTOR, DKK3, DLK1, DUSP22, EFNA1, EIF4B,
ENTPD1, ETV1, FABP4, FBN1, GBP2, GPNMB, GRN, HBP1, HEBP2, IFI27, ITGA3, ITGAV, ITGB4, JAG1, KLHL24, LDLR, LDOC1, LEPROT, LRRFIP1, LXN, MAF, MAFF, MMP1, NUPR1, P4HTM,
PDCD4, PDGFRL, PERP, PPOX, PRDX2, PRUNE2, RALGDS, RPS6KA2, S100P, SAT1, SCD, SDCBP, SFXN3, SIK1, SLC7A11, SPINT1, SQSTM1, SRPX, TOB1, TSPO, TUBA1A, VAT1, VWF, ZNF217

Down-regulated or lower (71):
ASF1B CASP10 CCNA2 CDC6 CDC7 CDCA4 CENPU CTPS1 DBF4 DNAJC9 DTL DUSP14 EED EIF5A EZH2 FEN1 FOSL1 GINS1 GINS2 GRB14 GRIA2 HPRT1 HSPA14 HSPH1 IL17RB
IPO5 LIG1 MCM10 MCM3 MCM4 MCM5 MCM6 MCM7 MMP9 MRPS7 MSH2 MTHFD1 MYBL1 MYBL2 MYCBP NAT1 NPY NUP85 PARP2 PCNA PLOD2 POLE2 POLR3K PRIM1 PSPH
PUS7 QDPR RANBP1 RFC2 RFC3 RFC4 RPA1 RPA2 RRM1 RRM2 SAE1 SDF2L1 SLC43A3 SUV39H1 TK1 TMEM176B TMPO TUBG1 USP1 VRK1 ZWINT
